# furafylline

Organism: Homo sapiens
Source: Harmonizome dataset LINCS L1000 CMAP Chemical Perturbation Consensus Signatures
Set type: small molecule perturbation
Association: gene-small molecule associations by differential expression of gene following small molecule perturbation
Measurement: gene expression by L1000 assay

Increased expression (279):
PRKCH, NNT, BCL2, CASP10, TERT, HSPB7, OPRPN, ST6GALNAC5, NAA16, PIK3C2B, SORBS2, FAM117A, PLVAP, MR1, NEB, IL11RA, NDN, PRKAR2B, DOK2, COG2, GCDH, SCAI, MDFIC, CTSS, SYK,
CDC27, PHF11, NPY6RP, DLGAP2, STEAP1B, TBP, MMD, FOCAD, CTC1, HMMR, UQCC1, KLF2, DGLUCY, TUBG1, STIMATE, FAM20B, NAGLU, CYP11A1, MICU2, SLC14A2, CD300A, DNM1, SOX10, ALAD, ITGAM,
TULP4, SYN3, APTX, GPR52, CCT5, GHRHR, RAPGEF4, DLK1, MAGEC1, UCHL3, ATP6V1D, DNA2, SNAPC3, XIC, POT1, PRAMEF11, TNFRSF14, GPRC5B, H2BC12, ENOX2, COASY, PPFIBP2, STOML2, TAL1, SEPTIN4,
ITGAX, HDHD3, FAM30A, H2AC6, MYO1D, PLCL2, CUL2, HPS1, RPS5, COG5, CRYBB1, DZANK1, CACNA1I, VWA8, BACE2, PARG, RPL18, GJA4, DNMT3A, CTNND1, UROS, MMRN2, CLEC1A, CA8, ICAM4,
MYB, NUDT2, LYVE1, ZBTB25, RAPGEF3, IRF4, DNTT, CUEDC1, SSX2IP, DARS2, OBP2A, TNFSF11, FMO4, LILRB5, HSP90AA1, KCNS1, ACTR5, PALB2, MEF2C, TG, CAAP1, NID2, DRC11, THOC1, TARBP1,
RANBP6, PPIF, MANSC1, KCNJ8, DCTN3, VCAM1, ICAM2, CEP57, TM4SF1, RHOT1, RAB3IL1, POGLUT1, PIP5K1B, STRAP, KCNMB1, C5AR1, GRB7, TBX2, CDADC1, RCBTB1, CD34, ART4, DAPK2, LHX3, EPHB1,
PADI1, TFB2M, PEG3, KDM4C, KCNIP2, MELTF, DYNC1I1, HBB, CES1, EHD4, DOK5, SELL, AOC3, INTS9, PLPP3, RHAG, UBE3B, NDEL1, CLN5, RABGAP1, BCORL1, EFCAB14, RBPMS, GJD2, MAPKBP1,
CPNE1, PGF, TTC22, MLLT3, UBASH3A, CLC, FAM124B, MAGEA4, TSPAN12, NUP88, MKRN3, F11R, ARL6IP1, MPPED2, DHX35, FOSL2, SMURF1, SURF1, CD302, ARMCX2, MARCHF8, HMG20B, EGR1, FHIT, GPR88,
ISYNA1, ADA, MTRF1, RFC3, LSP1, DCAF10, RBM34, LHPP, MYCT1, FIG4, CSRNP3, MYL4, AHCTF1, VPS26C, HACD3, TRADD, CYP27A1, FANCG, ENGASE, TYMS, ARHGEF3, STAT4, EIF2D, IL3RA, PPP1R12B,
URM1, DDX50, LRRC8D, BBLN, ZZZ3, MPPE1, HIVEP3, PIGK, ICE2, ARL4C, CLUH, NEU1, METTL9, POLE2, FABP4, NIPSNAP2, DNM1L, LRRC59, B4GALT3, SEC14L5, TMEM242, LAMA3, ASMT, PLCXD1, ELP1,
PNPO, RASAL2, SLC25A14, SIGIRR, ERCC8, PHB1, ATG4A, CNOT4, NFX1, CDK11A, GABRB2, GAB2, RSAD1, TRAF3IP3, MEAK7, UGP2, PART1, TNFSF13, CD9, ADD2, FCHO1, SV2A, GPALPP1, CCL25, TEX41,
USP6NL, S1PR1, MAS1, RABL6

Decreased expression (359):
EGF, DPF3, CAST, PAX6, CDK6, SLC37A4, SLC22A5, GRK4, CFLAR, ZBTB16, GLI2, RAP2C, STK39, CARMIL1, NAP1L1, TSPAN9, HERC6, KRT75, SYNGR1, CEACAM7, DEGS1, MAML3, CNNM1, KLF3-AS1, KBTBD4,
KIF26B, DNAH17, NR2F6, MT2A, MED13L, NGRN, GPR87, EVC, MTSS1, TRIM14, SLC3A1, ELSPBP1, SLC66A3, RAB17, CNDP2, RAPSN, ATF6, SLC12A1, MSI1, ITPK1, SLC25A21, IL36G, ARHGEF26, DENND2A, TENM1,
FOLH1B, FAIM, CYP2R1, NHERF4, KCNN1, TRH, FRS2, GPC1, DGKQ, SPRR1B, ZFYVE9, DPY19L1, KCNJ3, MDM2, CRISP1, PDE7B, RNF121, BCAS1, DCC, MYT1, ABHD6, GGT1, PSG7, CNOT2, ZNF280B,
GPX5, ZHX3, LTBP1, SP110, GAL3ST1, CYP26B1, SOX1, ELP6, NFKBIB, KANSL3, UMOD, SPINK5, RPL39L, RPL10L, SPRR2B, GGTLC1, EDDM3B, AKAP8, FKBP5, S100A7, EYA4, BBS4, CCNI, CUBN, NEUROD1,
NALF1, NEUROD4, TKFC, SLC22A4, SPTSSA, SLC26A10P, GDAP1, RGS11, CCDC47, GPM6A, DTNA, TFCP2L1, PDIA2, CHRNB2, ATP6AP1, DEFB4A, C1QL1, PIP4K2C, HNF1A, NKX2-2, MAP3K4, NUAK1, AXIN1, BICDL1, ANGPTL2,
ANKLE2, BTBD1, PCMTD2, RGS17, CAMK2B, OR10J1, ATXN2, YTHDF1, ZBTB48, NXPH4, CDHR2, AOX1, SNRPA1, NSUN7, EAPP, PDZK1, DIO3, XIAP, CEL, GRM1, GTPBP3, MPL, CASP2, ARHGEF4, ARFGAP3,
SETD5, IFIT2, FOXN2, KRTAP5-9, SERPINB4, MMP24, BRD2, DSCR4, S100A2, CLCA4, TGFB2, EI24, POMT2, PIP5K1A, LHX2, SPRR1A, COX6B1, TULP2, DKKL1, EPHB2, CYP24A1, NT5DC3, HNRNPA1, NNMT, USP2,
NVL, GFM1, EXPH5, HOXC5, POU3F2, LSM14A, PDIA5, KCNC4, SLC7A9, CSNK2B, STX6, PSMC1, NPHS2, NRTN, AP4M1, LRP3, AIM2, SLC7A11, CD207, SERPINB3, TMC5, KMT2D, IL9, ATP1A1, MLXIPL,
WEE1, USP29, ERO1A, LY6G6C, SLC39A8, GRIN2C, UBE2D2, ZFP30, SLC22A8, SOX9, TMCC1, CNGA3, KCNK12, PQBP1, DYNC2H1, DEFB126, FEM1B, ASB13, CHRD, SLC13A3, IL24, CTNND2, TRAPPC8, SFN, CFAP69,
POM121L9P, UXS1, SALL1, TPI1, B4GALNT1, CTDSP2, ANKRD34C, DNAJC12, ATP5ME, GSTZ1, SLA, APOL5, TMSB4Y, ISG15, HGD, CHST10, GAB1, NHLH2, GLB1L2, MOGAT2, SAP30, PLPP1, CT55, ABTB2, SYCP1,
CRTC3, HSD11B2, YWHAH-AS1, RAB11FIP5, FOXF2, CSPG5, KCNIP1, DEPDC1B, PCDHGA9, TBX1, CD99, IL26, MIA2, VPS28, DCLK2, PTK7, DPYS, HLA-DQB2, IL19, ANOS1, FKBP10, TIMM22, CA4, HOXC11, GFPT2,
MAB21L1, ZNF532, YEATS4, MDM4, IQCH, ACAT2, FAM50A, ZNF146, HNRNPL, GPR173, BTG2-DT, ATG9A, ACVR1B, PSMD1, PKP1, MYL7, ADM2, YWHAZ, PHKA2, CBR3, CSDC2, UTP14A, NOCT, PDE6H, POLR3C,
CWH43, RPL23AP32, SLC22A2, LIN37, GBA3, AIMP2, SLC25A1, ENTREP2, FKBP9, POU3F3, MAN2B1, RAB40A, LAMA2, FYB1, PSMD4, MMP13, OGG1, EDIL3, IL7R, RAD23B, IRF7, PDCD5, COLGALT2, MED13, GPR35,
WBP4, ZNF573, RETREG1, FLRT3, PDZD7, UBE3C, NSDHL, ACAA1, GARRE1, PSMB4, PAX1, AGPAT4, CIB1, CD40LG, CNIH3, WNT8B, SLC5A12, OGFR, LATS1, HLA-F-AS1, GGNBP2, NT5M, GNG13, SLC6A14, STAG2,
NDUFC1, PTPN9, LSM14B, DESI1, ABLIM3, ADTRP, GGCT, CD1A, ZNF7
